# BRD-K13873561

Organism: Homo sapiens
Source: Harmonizome dataset LINCS L1000 CMAP Chemical Perturbation Consensus Signatures
Set type: small molecule perturbation
Association: gene-small molecule associations by differential expression of gene following small molecule perturbation
Measurement: gene expression by L1000 assay

Increased expression (254):
KIT, CMA1, SULT2A1, APOBEC3B, FFAR3, RABIF, FST, DHX15, MS4A2, ANKRD34C, ICAM4, NR1H2, BMP5, NOL11, CDYL, SLC10A1, PPP1R11, MYL12B, GYPA, SEPTIN7, MYL12A, MBL2, PCSK2, MYL9, CORO1A,
P2RY13, CYP2A6, KARS1, RSL1D1, MRAP, MED20, OTC, SLC24A2, ZNF442, GYPE, HOXA4, CCNB1, BRIX1, H2AZ1, KCNC2, FLRT2, BYSL, LPAL2, GFI1B, NMBR, PEX19, RNASEH2B, MYBPC2, HGF, HAPLN2,
CNPY3, NABP1, NRG1, TXNL1, PEX5L, PTPRCAP, CYTIP, RPP40, GLT8D1, TOP2A, ZBED8, ZNF141, ACTC1, PADI4, COG7, CCT5, MTARC1, TAS2R10, CLIC1, POLR3B, SEMA7A, FTSJ1, HAAO, TUBD1, SERBP1,
AKAP5, PTH2R, ACTA1, IFITM1, DNASE1L3, BAAT, FPR1, INTS3, ANXA6, CCND2, MYL6, TRHDE, HGFAC, FGF14, PTRH2, WNT2B, IMPG1, TES, CFHR4, PTP4A3, UBA2, RPA4, GCK, MRPL3, RRP15,
APOF, TAGLN, C9, H2BC12, GYS2, ANGPT1, RAB35, GCA, BICRAL, PPP1R12A, TNFAIP6, SIGLEC6, KCMF1, CUL2, MEA1, CEP295, KRT23, CCL16, SLITRK3, HMGXB4, CST1, LDHA, PPP3CB, MCF2, WDR7,
TLR6, OR6A2, SEM1, CALCB, CST4, EIF2B3, PIBF1, RANBP1, F13B, BPHL, MTMR2, HMGN2, CPED1, KCNB2, PSMD7, IFNW1, ADGRA2, RRM2, NACA4P, OLFML1, CCT4, ITGAL, ZSCAN31, NDC80, PSRC1,
RARA, CDO1, MATN3, KIF20A, LYPD3, HMGB2, SRRM1, TTPA, ZNF576, PARK7, SPICE1, RABEPK, RPH3A, WDR3, PLEK2, OTOR, ASPM, IPCEF1, PFDN4, IL4R, HIRIP3, COX10, MFAP3, OR2J2, FGR,
STRN3, PAM16, APEX1, DLG2, KCNJ12, HSPA8, SMPX, KLKB1, FUT8, CENPE, HMMR, ACTR3, GREM2, CCL21, PSMB2, TMEM260, ATP5F1A, CCDC88C, ADSL, THYN1, QTMAN, RPL22, ABCA8, SH3GL2, C9orf40,
LILRP2, FXN, EPB41L4B, SCGB1D1, ABCB11, HES1, DEK, ZFP69B, NDUFS2, TRMT5, ISL1, ADRB2, MAML3, NEUROD2, SLC22A1, PHACTR2, EIF2B1, UPK2, FH, SLCO1B1, RGN, FUT1, COX17, ACSS3, TBL1Y,
ITGA1, BLTP3B, NUP153, FBXO28, GPR183, F10, PRR16, GNAT2, PFDN1, POLR2C, SUPT3H, TRMT44, CYP3A4, CSF2RA, GRIK3, PPBPP2, TMED7, HSDL2, NALF1, CCNB2, TDG, MRPL24, KNOP1, HDAC2, NDUFA8,
PSTPIP2, MEGF9, TBCE, SERPINA7

Decreased expression (222):
MAN2B1, GAA, CEP131, SIRT7, MTUS1, RNFT2, DUSP4, IL13RA1, HRK, GPR137B, EPHB4, NEDD4L, NUDT18, FHIP2B, ATP6V0B, CIB1, SYNGR2, AMFR, ETV5, SLC16A6, TAF15, BAG1, SLC67A1, SMOX, CLCN7,
TNK2, TMEM51, REEP4, NEIL1, ATP6V1B2, PLEKHA1, FGFR2, CNPPD1, ZNF629, SMPD2, MCM3AP, SLC16A10, BIN3, TPP1, WDTC1, OCA2, SEMA4F, BCL9, SFXN3, SLC35F6, NPAS2, CEP170B, PDLIM2, DHX40, POU2F1,
FOSL2, TM4SF4, TMEM134, MICAL1, IMPDH1, KLHL25, PPARD, LRIG1, GORASP2, AP1G2, SLC6A2, LRCH4, RAB11FIP5, MBD1, SIN3B, RETREG1, AP1B1, CTDSPL, R3HCC1, PCNX2, TFCP2L1, ZDHHC13, RPSA, GGA2, CUX1,
PARP6, VGF, KCTD9, RNF186, RGP1, ALDOC, ADPGK, RPL36, RPL13P5, SLC67A1-AS, TBCD, RASAL1, PFKFB3, TNFRSF10B, INPP1, PEG10, MLXIP, RNF216, GSTP1, SLC6A8, GSTT2, MFSD12, SSH3, ZNF408, FXYD2,
HOXC6, PDXDC1, CLMN, NUP93, ZNF195, ARHGEF18, ANKZF1, AQP2, MEGF6, CGREF1, ZNF3, SCTR, ABCC1, PTPN18, LGALSL, BHLHE41, SMO, UBAP2, USH1C, RASSF7, XPO6, ABCC5, PROCR, LINS1, TRAPPC6A,
REEP2, CLN3, BGN, ABCA7, SLC39A14, ZNF212, GNAZ, MFSD6, DGKA, PLEKHS1, RNF24, SIRT6, RUFY3, DYNC1H1, WIPI2, AHCY, LRRFIP1, TRIM31, TPP2, GNAI2, DCXR, DUSP14, SMARCC2, DUSP8, CCS,
DPEP3, XPC, CDK5RAP3, PRR13, BIRC7, RAD9A, PILRB, GCNT3, ASAP1, HIP1R, NFIC, AKT1, SMARCC1, HOXC4, PYGB, MLANA, USP4, DNAJB2, CTNNB1, ASB7, SPATA2L, CNOT7, ATP6V0E2, BMPR2, RPL19,
RNH1, FGD6, TRAK1, KATNIP, CYBC1, DPF1, UGT8, HIPK2, MKRN3, SPTBN2, TSPAN9, BAMBI, FMO1, NGRN, ATP6V0C, SLC68A1, NF2, IGSF9B, SLC9A8, FKBP1B, TACC2, PSME4, ARIH1, BECN1, GPRIN2,
WDR91, PCGF2, ELMO3, SLC35D2, ALK, SCUBE2, SCD, NARF, ZNF337, PCSK5, DNAJC22, CUL4B, UPF3B, ZNF528, ANKLE2, NAT9, SEC24B, MIA, SLC61A1, CRAT, UBE2V1, HNF1A
